Organism: Homo sapiens
Source: Harmonizome dataset LINCS L1000 CMAP Signatures of Differentially Expressed Genes for Small Molecules
Set type: small molecule perturbation
Association: gene-small molecule associations by differential expression of gene following small molecule perturbation
Measurement: gene expression by L1000 assay

Increased expression (11):
LDOC1, ANXA3, ISG20, AREG, TMEM176B, VEGFA, TSC22D3, CD24, HLA-DQA1, EREG, 1060P11.3

Decreased expression (7):
MEIS2, ZW10, SORBS1, TCF4, FERMT2, RARRES1, SRC

Set: BRD-A48570745_-666_MCF7_6.0_h_10.0_um
